Organism: Mus musculus (genes given as human orthologs)
Source: Harmonizome dataset RummaGEO Gene Perturbation Signatures
Set type: gene perturbation
Association: gene-gene perturbation associations by differential expression of genes across RNA-seq samples from NCBI GEO
Measurement: gene expression by RNA-seq

Increased expression (99):
AIM2, ARHGEF12, ASPG, ATP7B, ATP9A, BCL2L2, BCL9L, BCR, BMP2, CAST, CCDC9B, CCL28, CDH24, CEP120, CSNK1E, DOCK6, DYNC1LI2, EGR1, ENTREP2, ERCC5, EXOC6B, FAM219A, FAM228A, FBXL20, FCHSD1,
FHIP1B, FLG, FOXJ2, GARRE1, GDF11, GPRASP1, GTF2IRD1, H1-0, HACE1, HDAC6, HDAC7, HIP1, HRH1, ITPKB, JHY, KANK2, KDM6B, KIF21B, LAPTM4B, LARGE1, LGR5, LRRC4B, LRTM1, MADD, MORC4,
MPPED2, MPRIP, MTSS1, MYBPC1, MYOZ3, MYZAP, NAB2, NFIB, NFIC, NHLRC3, NOX4, NPR1, PAM16, PCDHGC5, PIP5K1C, PKD2, PLEKHG2, PLSCR4, PLXNB1, PPARA, PPM1D, PSORS1C2, RAB11FIP3, RBL2, RCOR3,
RFTN2, RIGI, SESTD1, SHCBP1L, SHROOM4, SLC12A6, SLC17A9, SLC25A27, SRFBP1, SRGAP1, SUN2, TAF7, TBC1D2B, TCAF1, TLE6, TMEM121B, TMEM184B, TRIM3, UACA, UCN2, VEZF1, ZC3H11D, ZNF217, ZNF318

Decreased expression (125):
RTRAF, CIAO2A, TM9SF1, EBPL, TXNDC16, EIF5A2, TRARG1, TNFSF11, KYAT3, SPCS2, GPRIN1, PSMD6, TSPAN14, NDFIP2, TEX14, NUDT15, CPNE2, SELENOK, LDHA, GLUD1, PRPS2, FZD3, GHITM, CD52, SPCS1,
SLC38A8, GTF2F2, UQCC5, CHIC1, ST8SIA6, SEC24D, NAAA, RPP14, ESD, CAB39L, CGRRF1, PGAM1, TOX4, SRM, MICU2, SAPCD1, MRPL57, EPHB4, NOP9, CA2, TXNRD1, ADD3, SLAIN1, CHCHD3, ANXA11,
SUGT1, DDOST, PRKAR2B, SUCLA2, ACP5, LTA4H, TKT, RPS24, SMPD3, RTN1, RCBTB2, PDE8A, NRXN1, MRPS16, DHRS1, GLRX, DNAJC3, SIDT1, P4HB, PLEK, FSD2, MDH1, VDAC2, LRRC42, CA3,
BIN3, DAD1, APEX1, INTS9, CTSB, DDC, ITGB2, GFPT1, ZMAT4, PM20D2, ARHGEF3, GSTT4, PARM1, PNP, ELP3, NEDD8, CHCHD1, CCND3, PSMD14, GMFB, ITM2B, ARF4, KCTD12, OXA1L, PRMT5,
GALNS, ADA, EPSTI1, SLC16A10, ERO1A, FBXO27, RAB2B, TMEM126A, PROKR1, PDE3B, UCHL3, UBAC2, PLEKHA6, DNAJC15, ECD, PPP2R2A, OSGEP, PPP6R1, STK24, LY6E, RNF7, PDIA4, NCOA4, RPL15, ITM2A

Gene set: GSE75976_3_v_9_abl1_mouse
control day background strain c57bl/6 mouse model bcr abl1(p190) transgenic spleen b cell markers cd19+igm tumor duration days aligner rsubread cells vs b031 knockdown day rep background strain c57bl/6 mouse model bcr abl1(p190) transgenic spleen b cell markers cd19+igm tumor ikaros duration days aligner rsubread cells (RummaGEO, )
Study: GSE75976
Link: https://rummageo.com/term-search?q=GSE75976
